Set: LJP006 MDAMB231 3H-XMD-1150-0.37
Species: Homo sapiens
Database: Enrichr library LINCS L1000 Chem Pert
Set type: genes differentially expressed after treatment with a drug or compound
Resource: https://clue.io/

Up-regulated or higher (26):
- ABCC5 (ATP binding cassette subfamily C member 5)
- RAB15 (RAB15, member RAS oncogene family)
- HLA-E (major histocompatibility complex, class I, E)
- GPX2 (glutathione peroxidase 2)
- PAPSS2 (3'-phosphoadenosine 5'-phosphosulfate synthase 2)
- KLHL9 (kelch like family member 9)
- EEF1A2 (eukaryotic translation elongation factor 1 alpha 2)
- DUSP2 (dual specificity phosphatase 2)
- INSIG1 (insulin induced gene 1)
- ZNF331 (zinc finger protein 331)
- PTGS2 (prostaglandin-endoperoxide synthase 2)
- NR4A2 (nuclear receptor subfamily 4 group A member 2)
- ATP6V0E1 (ATPase H+ transporting V0 subunit e1)
- JUNB (JunB proto-oncogene, AP-1 transcription factor subunit)
- FOLR1 (folate receptor alpha)
- ENTPD1 (ectonucleoside triphosphate diphosphohydrolase 1)
- CDC42 (cell division cycle 42)
- CDKN1A (cyclin dependent kinase inhibitor 1A)
- PECAM1 (platelet and endothelial cell adhesion molecule 1)
- BAMBI (BMP and activin membrane bound inhibitor)
- SNAP25 (synaptosome associated protein 25)
- TTC3 (tetratricopeptide repeat domain 3)
- FOSB (FosB proto-oncogene, AP-1 transcription factor subunit)
- RPS4Y1 (ribosomal protein S4 Y-linked 1)
- IGKC (immunoglobulin kappa constant)
- RGS2 (regulator of G protein signaling 2)

Down-regulated or lower (50):
- ADCY2 (adenylate cyclase 2)
- ADIPOQ (adiponectin, C1Q and collagen domain containing)
- ADRB2 (adrenoceptor beta 2)
- AHNAK2 (AHNAK nucleoprotein 2)
- ALDH2 (aldehyde dehydrogenase 2 family member)
- AMD1 (adenosylmethionine decarboxylase 1)
- ANPEP (alanyl aminopeptidase, membrane)
- ANXA3 (annexin A3)
- AZGP1 (alpha-2-glycoprotein 1, zinc-binding)
- CD36 (CD36 molecule (CD36 blood group))
- CDC20 (cell division cycle 20)
- CEBPB (CCAAT enhancer binding protein beta)
- CHPT1 (choline phosphotransferase 1)
- CP (ceruloplasmin)
- CXCL2 (C-X-C motif chemokine ligand 2)
- DKK1 (dickkopf Wnt signaling pathway inhibitor 1)
- DPYSL2 (dihydropyrimidinase like 2)
- FADS1 (fatty acid desaturase 1)
- FOLR1 (folate receptor alpha)
- GAL (galanin and GMAP prepropeptide)
- HMGA2 (high mobility group AT-hook 2)
- IDO1 (indoleamine 2,3-dioxygenase 1)
- IGHM (immunoglobulin heavy constant mu)
- IMPA2 (inositol monophosphatase 2)
- IRS2 (insulin receptor substrate 2)
- ISG20 (interferon stimulated exonuclease gene 20)
- JADE2 (jade family PHD finger 2)
- KLK11 (kallikrein related peptidase 11)
- LPAR1 (lysophosphatidic acid receptor 1)
- LRIG1 (leucine rich repeats and immunoglobulin like domains 1)
- LTF (lactotransferrin)
- MAP7 (microtubule associated protein 7)
- MSLN (mesothelin)
- NKX3-1 (NK3 homeobox 1)
- NMU (neuromedin U)
- PDZK1 (PDZ domain containing 1)
- PHYH (phytanoyl-CoA 2-hydroxylase)
- SCGB1D2 (secretoglobin family 1D member 2)
- SERPING1 (serpin family G member 1)
- SFRP1 (secreted frizzled related protein 1)
- SINHCAF (SIN3-HDAC complex associated factor)
- SLC1A4 (solute carrier family 1 member 4)
- SOX9 (SRY-box transcription factor 9)
- STEAP1 (STEAP family member 1)
- TMEM176B (transmembrane protein 176B)
- TNFAIP6 (TNF alpha induced protein 6)
- TSPAN8 (tetraspanin 8)
- VCAN (versican)
- WASHC4 (WASH complex subunit 4)
- ZFP36L1 (ZFP36 like 1 zinc finger CCCH-type)
